Set: CPC004 VCAP 24H-nocodazole-10.0
Species: Homo sapiens
Database: Enrichr library LINCS L1000 Chem Pert
Set type: genes differentially expressed after treatment with a drug or compound
Resource: https://clue.io/

Up-regulated or higher (17):
ALDH6A1 ASB1 BCLAF1 CHIC2 CLDN9 COLGALT2 DEGS1 EFCAB11 EGFR EPAS1 FERMT2 HROB LYRM1 NR3C2 OXCT1 PKP3 STAT5B

Down-regulated or lower (19):
- FLT1 (fms related receptor tyrosine kinase 1)
- PSMG1 (proteasome assembly chaperone 1)
- FLNA (filamin A)
- DPY19L2P2 (DPY19L2 pseudogene 2)
- HNRNPL (heterogeneous nuclear ribonucleoprotein L)
- ELK4 (ETS transcription factor ELK4)
- CAPG (capping actin protein, gelsolin like)
- CHP2 (calcineurin like EF-hand protein 2)
- SMNDC1 (survival motor neuron domain containing 1)
- DSP (desmoplakin)
- ITGB4 (integrin subunit beta 4)
- CEP290 (centrosomal protein 290)
- GFPT1 (glutamine--fructose-6-phosphate transaminase 1)
- ADM (adrenomedullin)
- DNASE2 (deoxyribonuclease 2, lysosomal)
- TAF6 (TATA-box binding protein associated factor 6)
- ATP6V0E1 (ATPase H+ transporting V0 subunit e1)
- ATP5F1D (ATP synthase F1 subunit delta)
- IKBKE (inhibitor of nuclear factor kappa B kinase subunit epsilon)
